propofol-5306
Homo sapiens, Harmonizome dataset CMAP Signatures of Differentially Expressed Genes for Small Molecules

Set type: small molecule perturbation
Association: gene-small molecule associations by differential expression of gene following small molecule perturbation
Measurement: gene expression by microarray

Increased expression (100):
- ACOX3 (acyl-CoA oxidase 3, pristanoyl)
- ADAP1 (ArfGAP with dual PH domains 1)
- AP1S1 (adaptor related protein complex 1 subunit sigma 1)
- ATF3 (activating transcription factor 3)
- BAHCC1 (BAH domain and coiled-coil containing 1)
- BAZ1B (bromodomain adjacent to zinc finger domain 1B)
- BCL2L1 (BCL2 like 1)
- BTD (biotinidase)
- CCL5 (C-C motif chemokine ligand 5)
- CDC14A (cell division cycle 14A)
- CEP162 (centrosomal protein 162)
- CHAC1 (ChaC glutathione specific gamma-glutamylcyclotransferase 1)
- CIC (capicua transcriptional repressor)
- CIDEB (cell death inducing DFFA like effector b)
- CNR2 (cannabinoid receptor 2)
- CUL9 (cullin 9)
- DDIT4 (DNA damage inducible transcript 4)
- DDX60 (DExD/H-box helicase 60)
- DHRS3 (dehydrogenase/reductase 3)
- DNAJB12 (DnaJ heat shock protein family (Hsp40) member B12)
- DNAJB9 (DnaJ heat shock protein family (Hsp40) member B9)
- DTNA (dystrobrevin alpha)
- DTX2P1-UPK3BP1-PMS2P11 (DTX2P1-UPK3BP1-PMS2P11 readthrough, transcribed pseudogene)
- E2F4 (E2F transcription factor 4)
- EGR1 (early growth response 1)
- ERN2 (endoplasmic reticulum to nucleus signaling 2)
- H1-3 (H1.3 linker histone, cluster member)
- HAUS5 (HAUS augmin like complex subunit 5)
- HERC5 (HECT and RLD domain containing E3 ubiquitin protein ligase 5)
- HERC6 (HECT and RLD domain containing E3 ubiquitin protein ligase family member 6)
- HLA-B (major histocompatibility complex, class I, B)
- HLA-G (major histocompatibility complex, class I, G)
- IFI27 (interferon alpha inducible protein 27)
- IFI35 (interferon induced protein 35)
- IFI6 (interferon alpha inducible protein 6)
- IFIH1 (interferon induced with helicase C domain 1)
- IFIT1 (interferon induced protein with tetratricopeptide repeats 1)
- IFIT2 (interferon induced protein with tetratricopeptide repeats 2)
- IFIT3 (interferon induced protein with tetratricopeptide repeats 3)
- IFIT5 (interferon induced protein with tetratricopeptide repeats 5)
- IFITM1 (interferon induced transmembrane protein 1)
- INHBE (inhibin subunit beta E)
- IQCK (IQ motif containing K)
- IRF1 (interferon regulatory factor 1)
- IRF7 (interferon regulatory factor 7)
- IRF9 (interferon regulatory factor 9)
- IRS2 (insulin receptor substrate 2)
- ISG15 (ISG15 ubiquitin like modifier)
- ISG20 (interferon stimulated exonuclease gene 20)
- JPT2 (Jupiter microtubule associated homolog 2)
- JUN (Jun proto-oncogene, AP-1 transcription factor subunit)
- KCNG1 (potassium voltage-gated channel modifier subfamily G member 1)
- KLF4 (KLF transcription factor 4)
- KLF6 (KLF transcription factor 6)
- KLHL24 (kelch like family member 24)
- KRT17 (keratin 17)
- LGALS3BP (galectin 3 binding protein)
- MAFF (MAF bZIP transcription factor F)
- MAGOH2P (mago homolog 2, pseudogene)
- MAP4 (microtubule associated protein 4)
- MXD3 (MAX dimerization protein 3)
- MZF1 (myeloid zinc finger 1)
- NDUFA2 (NADH:ubiquinone oxidoreductase subunit A2)
- OAS1 (2'-5'-oligoadenylate synthetase 1)
- OAS3 (2'-5'-oligoadenylate synthetase 3)
- OASL (2'-5'-oligoadenylate synthetase like)
- PARP12 (poly(ADP-ribose) polymerase family member 12)
- PCGF2 (polycomb group ring finger 2)
- PCLO (piccolo presynaptic cytomatrix protein)
- PLA2G4C (phospholipase A2 group IVC)
- PLCB3 (phospholipase C beta 3)
- PLCG1 (phospholipase C gamma 1)
- PLEKHM1 (pleckstrin homology and RUN domain containing M1)
- PLEKHO2 (pleckstrin homology domain containing O2)
- PLSCR1 (phospholipid scramblase 1)
- PMAIP1 (phorbol-12-myristate-13-acetate-induced protein 1)
- PPP3R1 (protein phosphatase 3 regulatory subunit B, alpha)
- PSG4 (pregnancy specific beta-1-glycoprotein 4)
- QKI (QKI, KH domain containing RNA binding)
- RASAL1 (RAS protein activator like 1)
- RIGI (RNA sensor RIG-I)
- RPGR (retinitis pigmentosa GTPase regulator)
- S100A4 (S100 calcium binding protein A4)
- SEMA3B (semaphorin 3B)
- SLC7A11 (solute carrier family 7 member 11)
- SP100 (SP100 nuclear body protein)
- SP110 (SP110 nuclear body protein)
- ST3GAL5 (ST3 beta-galactoside alpha-2,3-sialyltransferase 5)
- STAT1 (signal transducer and activator of transcription 1)
- STBD1 (starch binding domain 1)
- STX5 (syntaxin 5)
- SUZ12P1 (SUZ12 pseudogene 1)
- SYBU (syntabulin)
- TAP1 (transporter 1, ATP binding cassette subfamily B member)
- TNFAIP3 (TNF alpha induced protein 3)
- TRIM21 (tripartite motif containing 21)
- UBE2L6 (ubiquitin conjugating enzyme E2 L6)
- ZC3HAV1 (zinc finger CCCH-type containing, antiviral 1)
- ZFTRAF1 (zinc finger TRAF-type and ring finger containing 1)
- ZHX3 (zinc fingers and homeoboxes 3)

Decreased expression (98):
- LRCH1 (leucine rich repeats and calponin homology domain containing 1)
- ANKZF1 (ankyrin repeat and zinc finger peptidyl tRNA hydrolase 1)
- OLFML3 (olfactomedin like 3)
- MTCL1 (microtubule crosslinking factor 1)
- PLEKHA1 (pleckstrin homology domain containing A1)
- ZNF580 (zinc finger protein 580)
- ABCC5 (ATP binding cassette subfamily C member 5)
- SNHG3 (small nucleolar RNA host gene 3)
- RNF123 (ring finger protein 123)
- CDKN2C (cyclin dependent kinase inhibitor 2C)
- RESF1 (retroelement silencing factor 1)
- NPY1R (neuropeptide Y receptor Y1)
- ATP13A2 (ATPase cation transporting 13A2)
- CILK1 (ciliogenesis associated kinase 1)
- COPS7A (COP9 signalosome subunit 7A)
- HOXC6 (homeobox C6)
- CEPT1 (choline/ethanolamine phosphotransferase 1)
- ADORA2B (adenosine A2b receptor)
- RIBC2 (RIB43A domain with coiled-coils 2)
- TESK1 (testis associated actin remodelling kinase 1)
- CCNJ (cyclin J)
- SGPP1 (sphingosine-1-phosphate phosphatase 1)
- MPI (mannose phosphate isomerase)
- TARBP1 (tRNA guanosine 2 -O-methyltransferase TARBP1)
- AUH (AU RNA binding methylglutaconyl-CoA hydratase)
- TRAF6 (TNF receptor associated factor 6)
- DZANK1 (double zinc ribbon and ankyrin repeat domains 1)
- CYP1A1 (cytochrome P450 family 1 subfamily A member 1)
- ARB2A (ARB2 cotranscriptional regulator A)
- TWSG1 (twisted gastrulation BMP signaling modulator 1)
- WWC2 (WW and C2 domain containing 2)
- DUSP5 (dual specificity phosphatase 5)
- VPS33A (VPS33A core subunit of CORVET and HOPS complexes)
- TNRC6B (trinucleotide repeat containing adaptor 6B)
- ZNF408 (zinc finger protein 408)
- RPL39L (ribosomal protein L39 like)
- AGPAT3 (1-acylglycerol-3-phosphate O-acyltransferase 3)
- GMEB1 (glucocorticoid modulatory element binding protein 1)
- SOX12 (SRY-box transcription factor 12)
- OPN3 (opsin 3)
- PLGRKT (plasminogen receptor with a C-terminal lysine)
- GAR1 (GAR1 ribonucleoprotein)
- MUTYH (mutY DNA glycosylase)
- SLC2A8 (solute carrier family 2 member 8)
- TMEM14B (transmembrane protein 14B)
- HP1BP3 (heterochromatin protein 1 binding protein 3)
- PPP1R3C (protein phosphatase 1 regulatory subunit 3C)
- FPGT (fucose-1-phosphate guanylyltransferase)
- CRYZ (crystallin zeta)
- F8 (coagulation factor VIII)
- RAB33B (RAB33B, member RAS oncogene family)
- FAM169A (family with sequence similarity 169 member A)
- PGP (phosphoglycolate phosphatase)
- ARID5B (AT-rich interaction domain 5B)
- ADRA2C (adrenoceptor alpha 2C)
- PTOV1 (PTOV1 extended AT-hook containing adaptor protein)
- GMCL1 (germ cell-less 1, spermatogenesis associated)
- GLI3 (GLI family zinc finger 3)
- SYT17 (synaptotagmin 17)
- SLC35F5 (solute carrier family 35 member F5)
- EXOC5 (exocyst complex component 5)
- ENTREP3 (endosomal transmembrane epsin interactor 3)
- MEIS2 (Meis homeobox 2)
- GPR19 (G protein-coupled receptor 19)
- B4GALNT1 (beta-1,4-N-acetyl-galactosaminyltransferase 1)
- POMT1 (protein O-mannosyltransferase 1)
- SOAT1 (sterol O-acyltransferase 1)
- CNPY3 (canopy FGF signaling regulator 3)
- ZNF675 (zinc finger protein 675)
- UBXN8 (UBX domain protein 8)
- MSX1 (msh homeobox 1)
- ZNF35 (zinc finger protein 35)
- HECA (HECA ribonucleoprotein granule regulator)
- RNF19A (ring finger protein 19A, RBR E3 ubiquitin protein ligase)
- MAPKBP1 (mitogen-activated protein kinase binding protein 1)
- OSGEPL1 (O-sialoglycoprotein endopeptidase like 1)
- TUBA3C (tubulin alpha 3c)
- MKNK2 (MAPK interacting serine/threonine kinase 2)
- C10orf88 (chromosome 10 open reading frame 88)
- ACTN4 (actinin alpha 4)
- ASPSCR1 (ASPSCR1 tether for SLC2A4, UBX domain containing)
- BIK (BCL2 interacting killer)
- HMGB3P1 (high mobility group box 3 pseudogene 1)
- GNL3LP1 (G protein nucleolar 3 like pseudogene 1)
- RGS19 (regulator of G protein signaling 19)
- ZNF205 (zinc finger protein 205)
- IRF6 (interferon regulatory factor 6)
- SCML1 (Scm polycomb group protein like 1)
- SCUBE2 (signal peptide, CUB domain and EGF like domain containing 2)
- MBTD1 (mbt domain containing 1)
- SCAI (suppressor of cancer cell invasion)
- TPST2 (tyrosylprotein sulfotransferase 2)
- LAMB2 (laminin subunit beta 2)
- PAFAH1B2 (platelet activating factor acetylhydrolase 1b catalytic subunit 2)
- TMEM38B (transmembrane protein 38B)
- TRIM52 (tripartite motif containing 52)
- TRMT61A (tRNA methyltransferase 61A)
- GCA (grancalcin)
